Gene set: Tetradecylthioacetic-Acid
Species: Homo sapiens
Database: Enrichr library LINCS L1000 Chem Pert Consensus Sigs
Set type: genes differentially expressed after treatment with a drug or compound
Resource: https://maayanlab.cloud/sigcom-lincs/#/Download

Up-regulated or higher (248):
A2M, ABCC3, ABCG2, ACD, ACP5, ACTG2, AHCYL2, AK4, AKAP1, AKAP12, ANK2, ANPEP, AOC3, AP1S2, AP2A2, AQP9, ARG1, ARRB1, ASCL1, AZGP1, B9D1, BCHE, BCL2A1, BPHL, C5AR1,
CALML4, CARMIL1, CCL13, CD209, CD59, CDC42EP4, CDKN1B, CDS2, CFDP1, CHCHD2, CHL1, CHRDL1, CHST7, CKLF, CLDN10, CLEC4A, CLEC7A, CNIH3, COBL, COG7, COL1A2, COL4A2, COTL1, CPM, CRIP1,
CST3, CTSC, DDX3Y, DENND5A, DHRS11, DPYSL3, DRC9, DUSP6, EDNRA, EFNA1, EIF1AY, EIF6, EPN2, ERI2, F8, FABP7, FCGR2B, FCGR2C, FCGRT, FOXC1, FRAT2, FRMD4A, FSCN1, FUS, FXYD6,
FZD5, GASK1B, GINS2, GK, GK3, GLDC, GMDS, GPM6B, GPR65, GPRC5B, GPX1, GPX3, GRB7, GSAP, GSTT2, GTPBP8, HEY1, HNMT, HS3ST1, HSP90AA1, HSPA8, HSPH1, ID4, IFIT1, IFIT3,
IFNGR2, IGSF6, IL17RB, IL33, INPP5F, IQCE, IQCK, ITPA, JAG1, JPT1, KCNJ16, KDM5D, KIF20A, KLHL23, KRT18, LIAS, LPAR6, LPL, LSM7, LYRM4, MAFB, MAN1C1, MARCKSL1, MCAM, MCM5,
MGLL, MIA, MIF, MNS1, MOK, MRPL23, MRTFB, MS4A4A, MSMB, MSRA, MUC5AC, MYH11, MYLK, NACC2, NEFH, NETO2, NFIB, NID1, NIP7, NOS3, NPTX2, NR2F1, OAS1, OSBPL1A, PACSIN2,
PAK1, PAK1IP1, PCGF2, PCNA, PCOLCE2, PCSK5, PFKL, PFKP, PGAP3, PIMREG, PIPOX, PLBD1, PLEKHB1, PLGRKT, PLN, PLP1, PLPP3, PNMA1, POLR2L, PON2, PPOX, PRDX4, PROM1, PTPRN2, PTPRZ1,
PYGB, QPCT, RAB20, RAMP1, RANBP1, RARRES1, RASSF4, RBM47, RHOB, RNASE6, RNASEH2A, RNF138, RPS4Y1, S100B, SELENOW, SEMA4C, SFRP1, SIVA1, SLC16A5, SLC19A1, SLC1A1, SLC22A4, SLC2A3, SLC4A4, SLCO2B1,
SMS, SMYD2, SNRPB, SNX10, SORBS1, SOX11, SPARC, SPATS2L, SPC25, SRC, SRI, STX10, SUMO3, SYBU, SYNM, TAGLN2, TF, TFF3, TFPI, TLR4, TM4SF1, TMC5, TMEM231, TMT1A, TNFSF10,
TOX3, TREM1, TRIM36, TRIP13, TSPAN4, TSPAN8, TSPO, TUBA1A, TUBA4B, TUBB2A, TUBB2B, TUBB3, TUBB4B, UBE2C, UBE2G2, USP9Y, VKORC1, VPS35, WFDC1, WNT5A, WWTR1, ZBBX, ZCCHC24

Down-regulated or lower (243):
ABCA2, ABHD4, ACTN2, ACTR2, ADAM10, ADM, ADRB2, AHSP, AKR1C1, AKR1C2, AKR1C3, ALAS2, ALCAM, ALDH2, ALDH3A1, AMOTL2, AREG, ARMCX1, ARMCX3, ARPP19, ASNS, ASS1, ATP8A1, BLVRB, BMP4,
BMP7, CA12, CA2, CALM3, CASP2, CCDC47, CD2, CD247, CD36, CD3E, CD8A, CDKN1C, CEBPG, CEMIP, CHAC1, CHGB, CHRNA3, CKM, CKMT2, CLDND1, CLIC3, CLU, CNIH1, COL4A5, CRABP2,
CREB1, CSTA, CTH, CTSG, CTTN, CUX1, CX3CR1, CXCL2, CXCL8, DEFA5, DEFA6, DEPTOR, DGKA, DKK1, DKK4, DLD, DNAJB9, DOCK9, DSG3, ECM1, EGFL6, EIF2S3, ELANE, ELP1, EMX2,
ENO2, EPHB2, ERP44, EXT1, FADS3, FBN2, FHL1, FLT3, FXR1, FZD10, GBE1, GCH1, GJA1, GLA, GNAI1, GNAS, GNLY, GPX2, GRB14, GZMB, HBD, HBEGF, HERPUD1, HOXC6, HSPB6,
HSPB7, HYOU1, IKZF1, IL32, INTS13, IPO13, IRS1, JCAD, JCHAIN, KLRK1, KRT13, KRT19, KRT6A, KRT81, LAMP5, LARP6, LCN2, LEF1, LEPR, LMO2, LRRN3, LYZ, MAB21L2, MAL, MAN2A1,
MAP7, MED13L, MID1, MKNK2, MMP7, MN1, MOB4, MSRB2, MYBPC2, MYL1, MYOF, MYOT, MYRF, MZB1, NEBL, NUSAP1, OGT, OLFML2A, PCP4, PDGFD, PDLIM5, PENK, PF4, PFKFB3, PFKM,
PHACTR2, PLXNC1, PPBP, PRF1, PRKCH, PRKCQ, PRPF4, PRRG1, PSAT1, PSG5, PSMD12, PTBP3, PTGDS, PTPRG, PYGM, RAB11FIP2, RAD23B, RCAN1, RCAN2, REG1A, REG1B, REG3A, REXO2, RGCC, RGS10,
RHOBTB3, RIMS2, RNASE2, RND3, RNF6, RNH1, RSL24D1, RTCA, RTN2, RUNX1, S100A12, S100A14, S100A8, S100A9, SCD5, SEL1L3, SEMA3C, SERINC5, SERPINB2, SERPINB9, SERPINI1, SH3BGR, SH3GL3, SH3YL1, SLC2A1,
SLC31A2, SLC38A1, SLC3A2, SLC4A1, SLC7A1, SLC7A11, SLC7A5, SLCO1B3, SMC1A, SNX19, SPON2, SPRR1B, SPRR3, SRGN, SSBP2, SUPV3L1, SYT1, TAC1, TAF15, TAP1, TARP, TDO2, TFF1, TIMM9, TNFRSF21,
TNNC1, TNNI1, TNNT1, TPBG, TPD52L1, TPM4, TPST2, TSPAN5, TST, TTN, TUBB4A, USP25, USP3, VLDLR, VSNL1, XPOT, YME1L1, ZNF185
